Differences Lymphatic-Specific Colony Forming GSE54416 1
Homo sapiens, Enrichr library RNAseq Automatic GEO Signatures Human

Study: GSE54416
Set type: genes differentially expressed between conditions of a GEO RNA-seq study

Up-regulated or higher (250):
SORD2P, FSD1, HTR1B, AC004057.1, MRPS5, ALDH1A2, SEMA6D, TRPC4, TACC1, ASB9, STRIP2, TTLL12, ADGRL2, CCDC178, SPRED3, DZIP1, RRM2B, CH507-42P11.8, RPS26, MYEF2, TMEM163, PHF10, RGS10, AFG2B, TLE4,
POLR2J3, PRDX6, HOXB2, DPYSL3, MB21D2, MTND4LP30, PCDH7, PABPC3, TMC8, FRAS1, PRSS3, CAP2, PTCHD3P1, SRPX, ZNF883, ALDH1A3, ARL17A, PKIA, FAM107A, DPYSL4, CCNA1, ATG4A, SOCS1, CHLSN, BMAL2,
FPGT-TNNI3K, ARHGAP20, NPIPB4, KIF7, PRKACB, JAM3, CRYBG1, TENM3, FKBP4, CALHM6, NLGN1, PBX1, SLC7A14, CDC50A, GNPDA1, GSTT2B, DACH1, PAPPA2, SMAD3, MMP1, ME3, ACKR4, ARVCF, RP11-597D13.7, ABCC4,
WSCD1, GBA2, IFNWP19, SPATS2, LRRC36, KCTD19, FRMD5, TALDO1, EPHA4, TMEM156, GSTT2, GPNMB, ZNF702P, ASB1, PSPH, GATA6, XKRX, NAMPTP1, EXTL2, ANKRD18B, GPRC5A, PSAT1, SLC47A1, PAX9, ABCB1,
NRG1, DCUN1D5, PSPHP1, RP11-392E22.9, SLC9A7, LRRC17, SLC7A2, PACC1, ZNF200, C1orf54, TPM2, HTRA3, SHMT1, TBX18, COPS6, SHISA3, THOC5, TJP2, ALS2, MBNL3, GTPBP6, AC026150.6, PDE3A, EVI5, DPF3,
LYRM7, NES, CD9, ARFGEF3, PKD1P5, EIF4EBP1, DNAJB5, CCZ1, LOXL2, ARHGAP29, LRRIQ3, WBP11, JPT1, ETS2, SHC3, STEAP1B, EVL, NME3, MBP, PRICKLE1, RPSAP53, KRT15, IGF2BP1, KIF13B, SLFN11,
MATN3, ALX1, CENPV, CHN1, BCKDK, FBXL13, TRIM16L, MTCYBP18, GTF2H2C_2, VRK2, PGBD1, MOSPD2, MRPL39, C1DP1, KPNA2, NFATC4, SLC3A2, SIPA1L2, PDK3, ATP6V0A4, PSMD4P1, CCDC82, RAD51C, MCC, FAM78A,
FAM13A, SUSD5, ABHD17A, APOLD1, PI4KAP1, SRGAP2B, INTS13, NRCAM, CBS, RFLNA, ARMC10, TSLIG3C, IGF2BP3, MGST1, NTSR1, DKK1, MLIP, TNFSF18, ZNF366, CRISPLD1, DDR2, TOX2, PLAT, MPP4, DNAH8,
FBN2, DEMA1, EFCAB13, ADGRG6, GSTM3, GABBR2, FIGN, SULT1B1, SLC16A1, UCHL1, RPSAP52, CPPED1, OXA1L, ENTPD1, MT1E, RP11-228M15.1, CCDC85A, GCKR, EMP3, POLR3G, CCDC163, PGD, SLC44A1, PHYHIP, PLPP4,
USP53, TBC1D3C, SPICE1, KCNJ2, CYYR1, USPL1, KLRG1, TFEC, PRELID1P1, NUDC, PDCD6IPP1, CAND2, C10orf88, TBXAS1, NOSIP, IL33R, ADH5, DIO2, EBF3, CPA3, CCDC144A, NDUFB9, ADAMTS6, MTND2P28, MMP16

Down-regulated or lower (250):
SMYD2, STS, AC093616.4, CYP27A1, WASF1, GIMAP5, PCSK6, ARHGEF6, GLI2, SGK1, SH3GL1, LACC1, HOXA9, AK5, PROS1, SMIM43, EBF4, AGAP2, RELN, RIMS1, IL7, TBC1D2B, SMAD6, ABHD12, TUBB2BP1,
CCZ1B, STAC, SSBP2, FHL1, EXOC3L1, DOCK8, ETS1, NT5E, JAG1, IL16, PDE4B, VIP, MPC2, RP11-288E14.2, STING1, COPZ2, KIF17, NT5DC3, HYAL1, FRG1GP, AMOT, HLA-DPB1, PDE9A, SELENOP, IRF2BP2,
STBD1, HOXD9, PPARD, TRAM1L1, CDA, TBC1D3L, ENOX1, DDX11L2, RP4-576H24.4, ENDOD1, JPH2, FLRT2, PROX1, BANK1, ANKRD36BP2, THBD, TMEM100, FAM86DP, MYLK2, RADIL, GSTT1, BST1, CDH13, CYP4V2, ADAMTS10,
INSIG2, OAS1, TMEM236, ID1, ACSL5, TFF3, GIPC3, HSD3B7, ADHFE1, MAP7D3, SCAMP5, SOCS2, PDE6G, FOXP4, SFRP1, AOX1, ADAMTSL3, MAF, RAMP2, OBSL1, CREG1, SIGIRR, YY2, ANO4, TM4SF19,
EMP2, UNC5B, TUBB2B, PDE4A, SP6, MRC1, PAG1, HOXA11, PRDM8, CXXC5, PPP1R14A, CA2, GMFG, UNC13D, ADPRH, TMEM117, RCSD1, EIF3C, WNK4, BTN3A2, TMEM204, ABI3BP, SDC2, NFE2L2, ADCY4,
EPS15, ANKRD13A, TGFA, CD302, SIRPA, CPQ, KBTBD11, FZD1, TUSC3, DGKI, PDPR, MEIS2, AL592183.1, SLC35A5, RNASET2, PPFIBP1, SH3TC2, GBGT1, CTSF, APBA1, DENND2B, DCAKD, FNIP2, PSORS1C1, GNB5,
GRAMD2B, MYLK, PITPNC1, INSR, PLIN2, MDFIC, MAP3K1, WWC1, EFEMP2, FBLN5, IGFBP4, DISP2, NGF, ID3, FBLL1, NALCN, REEP1, SPRY1, PCDHGB2, RAB31, PTGFRN, FMNL1, KCNF1, NID1, ALDH3B1,
TSPAN2, LBH, TRPV2, CYBRD1, DGKG, HEY1, SLC24A1, DDR1, PDPN, GRAP, HOXA10, HOXA7, PTK7, SNX25, HOXA5, PILRB, DENND11, KLF11, LTBP4, RP11-756P10.3, PARD3B, ARRB1, MZT2A, ZNF395, METRNL,
CHRD, PELI1, WASF3, AKR1C3, RPS4XP22, ARRDC2, CYTH3, GPX1P1, SNAPC1, KALRN, ERAP2, RASAL2, FBXO41, A4GALT, WIPF1, CCDC80, PLPP1, SYNM, FNBP1, HOXD10, PEG10, RP11-43F13.1, RASA4, PAQR3, STK38L,
ITGA1, TRIL, GUK1, NSMF, PTPRE, HOXA6, GHR, RASD1, EBF1, NIPAL2, HLA-DPA1, DDO, EFHB, STARD8, EHD3, PAPPA, MFSD12, HPSE, SH2D5, CERS4, RCN1P2, MUC20, DHRS4, IQSEC1, ERCC3
